AKT1 KO MOUSE GSE2746 SAMPLE 222
Mus musculus, KEA3, kinase perturbations GEO library

Content: genes that change after a single kinase is perturbed (GEO study)

Genes (293):
1200015M12Rik, 1200016E24RIK, Arln, 3930401B19Rik, 6430706D22Rik, 6720475J19Rik, Abi1, Aco2, Adamts1, Add3, Akap12, Akt1, Alad, Aldh1a1, Aldh1a2, Angptl7, Anxa1, Anxa3, Apoe, Aqp1, Arhgdib, Atf5, Atp1b1, Atp5f1a, Atp5f1d,
B230219D22Rik, B4galt1, BC005537, Bcl9l, Bex3, Bicc1, Bmp4, Bnc1, Bsg, C1s1, C3, Cav1, Cavin2, Ccdc80, Ccn2, Ccn3, Cd200, Cd24a, Cd81, Cdc42ep1, Cebpd, Chp1, Cks2, Cldn15, Clic4,
Clmp, Col11a1, Col12a1, Col4a2, Cox14, Cox6a1, Cox6c, Coxfa4, Crabp2, Crip1, Crip2, Cstb, Ctla2a, Ctsl, Cxcl12, Cyb5a, Cyb5r3, Cyc1, Cyp1b1, Dag1, Dap, Dcn, Dgat1, Dhrs3, Dio2,
Dkk3, Dnaja1, Dnajb9, Dusp1, E430024C06RIK, Ecm1, Eef2, Eif3d, Emb, Eno1, Eno1b, Esd, Ezr, Fbln7, Fdx1, Fgf18, Fhl1, Fmo1, Fn1, Fst, Fth1, Tbrg1, Gabarapl1, Gapdh, Gas1,
Gas6, Gata6, Gclc, Gclm, Ghr, Gm16374, Ncoa4-ps, Gm7334, Gng5, Gnpda1, Gpx4, Grb10, Gsn, Gsta4, Gstm2, H19, H2az1, H6pd, Hacd4, H2ac23, H2bc22, Hoxa5, Hpcal1, Hs3st1, Hspb1,
Hspb8, Id1, Igf2, Igfbp2, Igfbp3, Igfbp4, Igfbp6, Il33, Inmt, Iscu, Kdr, Krt15, Laptm4a, Laptm4b, Lbp, Ldhb, Lgals1, Lgals3, LOC100504949, LOC100505088, Lox, Loxl1, Lpl, Ltbp3, Lum,
Mdh2, Meis1, Mfap5, Mgp, Mgst1, Micos10, Mid1ip1, Mif, Mknk2, Mmp3, Mprip, Mrfap1, Mvb12a, Myrf, Ndfip1, Ndufa1, Ndufs6, Neat1, Nfkbia, Nherf1, Nnat, Nppc, Nxn, Oaz1, Oaz1-ps,
Ogn, P4hb, Palld, Park7, Pbxip1, Pcyox1, Pdha1, Pdpn, Peg3, Pgrmc1, Gpi1, Plac8, Plod2, Pmp22, Pmvk, Podxl, Por, Prdx1, Prg4, Prnp, Procr, Psma2, Ptgis, Ptgs1, Ptp4a1,
Ptprf, Ptx3, Puf60, Rab18, Ramp3, Rbp1, Ren1, Rhob, Rhou, Rnf128, Rpl17-ps10, Rpl19, Rpl3, Rpl36al, Rpl41, Rps11, Rps15, Rps23, Rps26, Rps3, Rps4l, Rps5, Rps6-ps4, Rps8, Rras2,
Rspo1, S100a10, S100a11, S100a16, S100a6, Sat1, Scd1, Sec14l1, Sec61b, Selenop, Senp3, Serpinb6b, Sfrp1, Shc1, Slc25a25, Slc25a3, Slc43a3, Smdt1, Smim14, Spon2, Sptbn1, Sqle, Sqstm1, Srsf5, St3gal1,
St6gal1, Stard10, Tacc2, Tagln, Tceal9, Tgfb3, Tgm2, Timp2, Timp3, Tinagl1, Tm4sf1, Tmbim4, Tmbim6, Tmem119, Tmem14c, Tmem176a, Tmem176b, Tmem45a, Tmem98, Tmsb4x, Tpd52, Tuba1b, Tuba4a, Tuft1, Txn2,
Ubr4, Ucp2, Ugdh, Ugt1a10, Upk3b, Uqcr11, Uqcrb, Vcp, Vmp1, Wnt4, Wt1, Xdh, Xist, Xpnpep1, Chchd2l2, Zfp36l1, Zfp385a, Zyx
